Organism: Mus musculus
Source: Enrichr library HDSigDB Mouse 2021
Set type: gene signatures collected for Huntington's disease research
Resource: https://www.hdinhd.org/

Genes (833):
Abcb7 Abcf3 Abcg4 Abt1 Acsl1 Actb Actc1 Actn4 Actr3b Actr5 Acy1 Adam22 Adarb2 Adat1 Adcyap1r1 Adsl Aebp2 Afg2a Aga Agtrap Ahnak2 Aida Aig1 Aimp2 Akap5
Akr1b7 Aldh18a1 Aldh5a1 Alg1 Amfr Ammecr1 Anapc1 Ank2 Ank3 Ankrd13b Ankrd34b Anln Apex1 Apoe Arf5 Arhgap12 Arhgap29 Arhgap35 Arhgap44 Arhgef2 Arl15 Arl6 Armcx1 Asb3 Asf1b
Asl Ate1 Atg3 Atic Atp11c Atp2a2 Atp2b1 Atp2b2 Atp6ap2 Atp6v1g2 B3galt4 B3galt5 B4galt4 B4galt5 B4galt6 B9d1 Baalc Baiap3 Bcat1 Bcl2l13 Bdnf Bloc1s6 Bmp1 Bri3bp Btbd8
Bub1b C2cd4c C2cd5 C5ar1 Cables2 Cacna1e Cactin Cadm1 Calb1 Caly Camk2a Camkk1 Camkk2 Cap2 Caprin1 Capzb Cars2 Casc3 Castor1 Cby1 Ccdc136 Ccdc170 Ccdc177 Ccdc187 Ccdc80
Ccdc9 Ccnl2 Ccpg1 Cct4 Cd164 Cd200 Cd300ld4 Cd300lf Cd302 Cdadc1 Cdc20 Cdc37 Cdc37l1 Cdc45 Cdc7 Cdh13 Cdh22 Cdk20 Celf2 Celf3 Cenph Cep112 Cep192 Cep89 Cfap298
Cfap45 Cfap97d1 Chd5 Chek2 Chic2 Chl1 Chrac1 Chst1 Ciapin1 Clcn2 Clec4e Clec7a Clic6 Clstn3 Clu Cmtm7 Cnbd2 Cnksr2 Cnnm1 Cnnm3 Coa6 Coch Col15a1 Commd6 Commd9
Comp Cope Cops8 Coro1b Coro1c Cox17 Cox7a2 Crat Cryab Csf1r Ctcf Ctdsp1 Ctnnbl1 Ctnnd2 Cx3cr1 Cxadr Cyb5r1 Cycs Cyria Dag1 Dagla Dazap2 Dbn1 Dcaf1 Dcaf17
Dctn1 Dctn2 Dctn5 Dctpp1 Dcun1d5 Dcx Ddi2 Ddt Ddx17 Ddx23 Ddx27 Deaf1 Det1 Dgat1 Dgke Dhfr Dio2 Dlat Dld Dlg3 Dlgap2 Dmac1 Dmtf1 Dmxl1 Dnaaf1
Dnaaf3 Dnaja2 Dnajb7 Dnajc6 Dok2 Dop1a Dpagt1 Dpf1 Dram1 Dst Dtd1 Dtwd1 Dtx3 Dusp3 Ebag9 Ecel1 Eci3 Eef1d Efemp2 Efhd1 Efhd2 Egr1 Ehd3 Eif1 Eif4h
Elac2 Elf2 Elf3 Elmod1 Elovl2 Elovl7 Enpp2 Entpd6 Epb41l3 Epha3 Epm2a Epsti1 Erc1 Ercc4 Eri3 Evc Exo5 Fabp5 Faim2 Fam120a Fam161a Fars2 Fblim1 Fbp1 Fbp2
Fbxl4 Fbxl6 Fbxw4 Fdps Fez2 Fhl1 Fkbp10 Fkbp3 Fkbp5 Fmo1 Fnbp1 Foxp4 Frmd6 Frrs1 Frs2 Fsip1 Fxyd5 Gabra4 Gabra5 Gabrb1 Gabrg1 Gapvd1 Garem1 Gde1 Gdpd2
Gemin6 Gfod2 Ggact Ggnbp2 Git2 Gk2 Glg1 Glt1d1 Glyctk Gnat3 Gnptab Golph3 Gon4l Gpm6a Gpr155 Gria4 Grm5 Gse1 Gtf2a1 Gusb H2bc12 H2bc14 H2bc15 H2bc21 H2bc6
Haao Hadh Haus6 Heph Hexim1 Hic2 Hif1an Hip1r Hipk3 Hmgn3 Hnrnpa3 Hnrnpc Hnrnpdl Hnrnpf Hnrnph3 Hnrnpll Hpcal4 Hrg Hsd17b12 Hsp90b1 Hspa12a Hspa1a Hspe1-rs1 Hypk Ift22
Ift43 Immt Impa1 Ing1 Inip Inpp4a Insr Ipcef1 Iqsec2 Islr Itih4 Itpka Itsn1 Kat2a Kat2b Katnal2 Kazn Kcnd1 Kcnip3 Kcnip4 Kcnj2 Kctd16 Kif21b Kif7 Kif9
Klf13 Klhdc2 Klhdc7a Klhl35 Kmt5a Kmt5b Knop1 Krt81 Krt83 L2hgdh Lamp5 Lamtor2 Lasp1 Lat2 Ldb3 Lgalsl2 Lin54 Lingo1 Loxl2 Loxl3 Lrp4 Lrpap1 Lrrc40 Lrrc46 Ly6g6e
Lynx1 Macf1 Mad2l1bp Mafg Mageh1 Map1a Map2 Map2k6 Map3k1 Map3k15 Map3k20 Map4 Map7d2 Mapk8ip2 Mapk8ip3 Mapkapk2 Mapre2 Mapre3 Marchf7 Mast4 Matn2 Mccc1 Mcemp1 Mdp1 Mecr
Metap1 Mettl27 Mfsd2a Mgme1 Mief1 Mier1 Mif Milr1 Mindy3 Mink1 Mkrn1 Mlf1 Mlf2 Mmachc Mmp16 Mmp24 Mms19 Mocos Mon1b Morf4l2 Mplkipl1 Mpp2 Mpp3 Mri1 Mrpl21
Ms4a7 Msi2 Msmo1 Msrb1 Msrb3 mt-Atp6 mt-Atp8 mt-Co3 mt-Nd1 mt-Nd3 mt-Nd5 Myh6 Myl4 Myo1d Myom1 Nab1 Nab2 Nap1l4 Napa Napsa Nasp Nat1 Naxe Ncam1 Ncf2
Ncoa3 Ncor2 Ndfip2 Ndufb8 Ndufs7 Necab3 Nefm Nek4 Nelfcd Nfatc2ip Nfkbia Ngb Nipa2 Nipal1 Nme3 Nme6 Noa1 Noc2l Noct Nop16 Nosip Npc1 Nr2c2ap Nr4a3 Nrbp1
Nrf1 Nrn1 Nsfl1c Nt5dc3 Nucb1 Nucb2 Nudt16 Nudt18 Nudt21 Nudt22 Numbl Nup50 Nxt1 Obscn Odf2 Olig1 Olr1 Orc1 Osbpl10 Osbpl3 Ostc Otof Otud1 Otud7a Ovca2
Oxr1 P2ry6 P3h1 Padi4 Pak2 Palld Pard6a Pard6g Parl Parp1 Pcbd2 Pcbp2 Pcm1 Pcp4l1 Pcyt1b Pdcd11 Pdcd6ip Pdcd7 Pde1a Pde4b Pdia6 Pdk2 Pdss2 Pef1 Pelp1
Pfdn2 Pgap1 Pgap4 Pgrmc1 Pgrmc2 Phactr1 Phf5a Phka1 Phka2 Pign Pinx1 Pip4k2c Pitpnm2 Pkd1 Pkp4 Pld3 Plec Plekha3 Plekha7 Plpp1 Plpp2 Plxna1 Pmepa1 Pnn Pnp
Pold4 Poldip3 Pole Polg2 Polr3a Pop7 Ppfia1 Ppfia4 Ppp1r9a Ppp1r9b Ppp2r3c Ppp2r5b Ppp2r5c Ppp3ca Prdx3 Prdx4 Prkcd Prkdc Prkn Prmt1 Prmt2 Prmt3 Prpf3 Prpf31 Prr15
Prrc2c Psen1 Psma1 Psmg1 Psmg2 Ptbp1 Ptprf Pxk Pygm Qtrt1 Rab11a Rab15 Rab27a Rabepk Rad1 Rad18 Rad9a Ralgps2 Ramp1 Rap1gds1 Rarres2 Rbmxl2 Rdh10 Rdh13 Reck
Relch Rfx3 Rgs1 Rhebl1 Rhoj Rims1 Riox2 Rlim Rnase4 Rnf220 Rnft1 Rnpep Ror2 Rp2 Rpa1 Rpa2 Rpain Rph3a Rpn1 Rps14 Rrp8 Rsu1 Ruvbl1 Rwdd2a Ryr1
S100a14 S100b S1pr3 Sack1d Samd8 Sass6 Scamp3 Sccpdh Scel Scg2 Scyl1 Scyl2 Sdr39u1 Sec14l5 Sec31a Selenbp1 Sema4g Sephs1 Sephs2 Septin3 Serac1 Serinc1 Setbp1 Sez6l Sf1
Sgms2 Sgta Sgtb Sh3bgrl Sh3bp1 Sh3bp5 Shank1 Shank3 Shisa5 Shroom2 Shroom4 Siglecl2 Sik3 Sike1 Ska3 Skp2 Slc22a4 Slc22a5 Slc25a30 Slc2a5 Slc30a3 Slc38a1 Slc38a3 Slc40a1 Slc4a10
Slc6a1 Slc6a17 Slc7a3 Slurp2 Smad9 Smarcb1 Smarcc2 Smc5 Smchd1 Smpx Smyd3 Snap25 Snph Socs6 Son Spag6l Sparc Spatc1l Spef2 Sppl3 Sptbn1 Sptbn2 Srcin1 Srd5a3 Srebf1
Srebf2 Srp19 Srprb Srsf10 Srsf3 Ssna1 St3gal2 St6galnac4 Stag1 Stk32b Stk36 Stk4 Stoml2 Stx16 Stx1a Sugt1 Sumo3 Susd5 Syngap1 Synj2 Synpo Syt10 Syt11 Syt12 Syt2
Syt6 Syt7 Syt9 Tacc3 Taf2 Tardbp Tars2 Tbc1d25 Tcf12 Tchp Tcirg1 Tecpr2 Tekt1 Tgm2 Thbs4 Thrap3 Timmdc1 Tlr2 Tlr6 Tmem176a Tmem179b Tmem260 Tmem41b Tmem50a Tmem65
Tmem97 Tmprss13 Tmx1 Tnfaip8 Tnnc2 Tnni1 Tob2 Tom1 Tom1l2 Tpd52 Tpp1 Tppp Trap1 Trappc5 Trh Tril Trip11 Trmt10a Trpm2 Tsc1 Tsc22d3 Tspan2 Tsr1 Ttc21b Ttc23
Ttc32 Tubb4a Tulp1 Tulp3 Twsg1 Txndc17 Uba2 Ube2j1 Ube2l6 Ublcp1 Ubn2 Ubqln2 Ubqln4 Uchl5 Ufm1 Ufsp2 Umps Unc13b Unc93b1 Uqcrc1 Uso1 Usp14 Usp19 Vac14 Vamp1
Vamp2 Vash1 Vkorc1 Vnn1 Vps35 Vps37c Vta1 Vti1a Vti1b Wasf3 Wdr41 Wdr53 Wdr91 Wrap73 Wscd1 Wtap Wwp2 Wwtr1 Xpnpep1 Xpot Ythdc1 Ywhag Ywhah Zbtb20 Zbtb22
Zbtb32 Zbtb43 Zcchc12 Zcrb1 Zeb1 Zfp36 Zswim8 Zwint

Gene list: Differentially Expressed Soluble Proteins In Cerebral Cortex Of 12 Wk R6/2 Mice PXD004973
